Organism: Homo sapiens
Source: Harmonizome dataset Tahoe Therapeutics Tahoe 100M Perturbation Atlas
Set type: drug perturbation
Association: gene-drug perturbation associations by differential expression of gene following drug perturbation
Measurement: gene expression by RNA-seq

Increased expression (100):
- FAT1 (FAT atypical cadherin 1)
- PCBP2 (poly(rC) binding protein 2)
- PRELID2 (PRELI domain containing 2)
- PDE4D (phosphodiesterase 4D)
- MGAT5 (alpha-1,6-mannosylglycoprotein 6-beta-N-acetylglucosaminyltransferase)
- TBL1XR1 (TBL1X/Y related 1)
- GPRC5A (G protein-coupled receptor class C group 5 member A)
- RNF145 (ring finger protein 145)
- MUC13 (mucin 13, cell surface associated)
- SFPQ (splicing factor proline and glutamine rich)
- PABPC1 (poly(A) binding protein cytoplasmic 1)
- RAD51B (RAD51 paralog B)
- PPFIBP1 (PPFIB scaffold protein 1)
- KMT2C (lysine methyltransferase 2C)
- EEF1A1 (eukaryotic translation elongation factor 1 alpha 1)
- EEF2 (eukaryotic translation elongation factor 2)
- GOLGA4 (golgin A4)
- PTEN (phosphatase and tensin homolog)
- SLK (STE20 like kinase)
- GCNT3 (glucosaminyl (N-acetyl) transferase 3, mucin type)
- CDK19 (cyclin dependent kinase 19)
- RPL21 (ribosomal protein L21)
- CD46 (CD46 molecule)
- SH3RF1 (SH3 domain containing ring finger 1)
- KIF16B (kinesin family member 16B)
- ARHGAP26 (Rho GTPase activating protein 26)
- UBA6 (ubiquitin like modifier activating enzyme 6)
- LOC105378220
- KMT2E (lysine methyltransferase 2E (inactive))
- RPL3 (ribosomal protein L3)
- HSPA9 (heat shock protein family A (Hsp70) member 9)
- ZNF292 (zinc finger protein 292)
- PNN (pinin, desmosome associated protein)
- EIF4B (eukaryotic translation initiation factor 4B)
- CHD1 (chromodomain helicase DNA binding protein 1)
- PHLPP1 (PH domain and leucine rich repeat protein phosphatase 1)
- PDE8A (phosphodiesterase 8A)
- CENPF (centromere protein F)
- LIMA1 (LIM domain and actin binding 1)
- EEF1G (eukaryotic translation elongation factor 1 gamma)
- LGR5 (leucine rich repeat containing G protein-coupled receptor 5)
- LRBA (LPS responsive beige-like anchor protein)
- FOXO1 (forkhead box O1)
- P4HA1 (prolyl 4-hydroxylase subunit alpha 1)
- MAML2 (mastermind like transcriptional coactivator 2)
- SAMD5 (sterile alpha motif domain containing 5)
- SREK1 (splicing regulatory glutamic acid and lysine rich protein 1)
- ANXA11 (annexin A11)
- BCLAF1 (BCL2 associated transcription factor 1)
- HNRNPA1 (heterogeneous nuclear ribonucleoprotein A1)
- LDHA (lactate dehydrogenase A)
- SLC35A3 (solute carrier family 35 member A3)
- ITGA6 (integrin subunit alpha 6)
- SLCO1B3 (solute carrier organic anion transporter family member 1B3)
- SH3RF2 (SH3 domain containing ring finger 2)
- AVL9 (AVL9 cell migration associated)
- ABHD17C (abhydrolase domain containing 17C, depalmitoylase)
- GOLPH3 (golgi phosphoprotein 3)
- ALCAM (activated leukocyte cell adhesion molecule)
- PTK2 (protein tyrosine kinase 2)
- ATP10B (ATPase phospholipid transporting 10B (putative))
- LARGE1 (LARGE xylosyl- and glucuronyltransferase 1)
- PKP2 (plakophilin 2)
- HNRNPDL (heterogeneous nuclear ribonucleoprotein D like)
- TPM3 (tropomyosin 3)
- NRDC (nardilysin convertase)
- OPTN (optineurin)
- AKAP13 (A-kinase anchoring protein 13)
- MKLN1 (muskelin 1)
- TNIP1 (TNFAIP3 interacting protein 1)
- HSP90AA1 (heat shock protein 90 alpha family class A member 1)
- ESYT2 (extended synaptotagmin 2)
- KTN1 (kinectin 1)
- TRA2B (transformer 2 beta homolog)
- AKAP9 (A-kinase anchoring protein 9)
- PTPN13 (protein tyrosine phosphatase non-receptor type 13)
- MBNL1 (muscleblind like splicing regulator 1)
- PNISR (PNN interacting serine and arginine rich protein)
- EP400 (E1A binding protein p400)
- ZFAND3 (zinc finger AN1-type containing 3)
- SRRM1 (serine and arginine repetitive matrix 1)
- NPM1 (nucleophosmin 1)
- CCNL1 (cyclin L1)
- NCKAP1 (NCK associated protein 1)
- CALB1 (calbindin 1)
- KDM3B (lysine demethylase 3B)
- SET (SET nuclear proto-oncogene)
- ATP2A2 (ATPase sarcoplasmic/endoplasmic reticulum Ca2+ transporting 2)
- ZNF148 (zinc finger protein 148)
- UBE3A (ubiquitin protein ligase E3A)
- NKTR (natural killer cell triggering receptor)
- SCAF11 (SR-related CTD associated factor 11)
- NUP58 (nucleoporin 58)
- UBN2 (ubinuclein 2)
- KDM2A (lysine demethylase 2A)
- RBMS2 (RNA binding motif single stranded interacting protein 2)
- PHC3 (polyhomeotic homolog 3)
- BBX (BBX high mobility group box domain containing)
- PIP5K1B (phosphatidylinositol-4-phosphate 5-kinase type 1 beta)
- CDC42BPA (CDC42 binding protein kinase alpha)

Decreased expression (100):
- CD55 (CD55 molecule (Cromer blood group))
- HSPA5 (heat shock protein family A (Hsp70) member 5)
- TPT1 (tumor protein, translationally-controlled 1)
- RPLP1 (ribosomal protein lateral stalk subunit P1)
- LMO7 (LIM domain 7)
- ACTG1 (actin gamma 1)
- GAPDH (glyceraldehyde-3-phosphate dehydrogenase)
- TMSB10 (thymosin beta 10)
- SLC7A11 (solute carrier family 7 member 11)
- RPL4 (ribosomal protein L4)
- RPLP0 (ribosomal protein lateral stalk subunit P0)
- ZC3HAV1 (zinc finger CCCH-type containing, antiviral 1)
- RPS24 (ribosomal protein S24)
- CANX (calnexin)
- EIF1 (eukaryotic translation initiation factor 1)
- HDLBP (high density lipoprotein binding protein)
- LOC112694756 (uncharaterized LOC112694756)
- AHNAK (AHNAK nucleoprotein)
- RPL34 (ribosomal protein L34)
- HNRNPA2B1 (heterogeneous nuclear ribonucleoprotein A2/B1)
- LAMB3 (laminin subunit beta 3)
- PARP14 (poly(ADP-ribose) polymerase family member 14)
- PTPRB (protein tyrosine phosphatase receptor type B)
- SLCO1B3-SLCO1B7 (SLCO1B3-SLCO1B7 readthrough)
- GFPT1 (glutamine--fructose-6-phosphate transaminase 1)
- RPL35A (ribosomal protein L35a)
- SLC38A2 (solute carrier family 38 member 2)
- HSP90B1 (heat shock protein 90 beta family member 1)
- IARS1 (isoleucyl-tRNA synthetase 1)
- MSI2 (musashi RNA binding protein 2)
- LAMA4 (laminin subunit alpha 4)
- SQSTM1 (sequestosome 1)
- IER3 (immediate early response 3)
- NT5C2 (5'-nucleotidase, cytosolic II)
- MYOF (myoferlin)
- KLF5 (KLF transcription factor 5)
- ERO1A (endoplasmic reticulum oxidoreductase 1 alpha)
- STAT1 (signal transducer and activator of transcription 1)
- SERINC5 (serine incorporator 5)
- RRBP1 (ribosome binding protein 1)
- PTPRR (protein tyrosine phosphatase receptor type R)
- RPS27A (ribosomal protein S27a)
- VDAC1 (voltage dependent anion channel 1)
- VCL (vinculin)
- RPL19 (ribosomal protein L19)
- S100A10 (S100 calcium binding protein A10)
- RPL27A (ribosomal protein L27a)
- KRT18 (keratin 18)
- RPL12 (ribosomal protein L12)
- ANXA2 (annexin A2)
- ASNS (asparagine synthetase (glutamine-hydrolyzing))
- ARIH1 (ariadne RBR E3 ubiquitin protein ligase 1)
- GDF15 (growth differentiation factor 15)
- SP100 (SP100 nuclear body protein)
- AGR2 (anterior gradient 2, protein disulphide isomerase family member)
- RPS25 (ribosomal protein S25)
- RPLP2 (ribosomal protein lateral stalk subunit P2)
- F3 (coagulation factor III, tissue factor)
- NAP1L1 (nucleosome assembly protein 1 like 1)
- RPS16 (ribosomal protein S16)
- GARS1 (glycyl-tRNA synthetase 1)
- RPL26 (ribosomal protein L26)
- SEMA4B (semaphorin 4B)
- RPS5 (ribosomal protein S5)
- TJP1 (tight junction protein 1)
- RNF213 (ring finger protein 213)
- RPL30 (ribosomal protein L30)
- ARF1 (ARF GTPase 1)
- RPL32 (ribosomal protein L32)
- ITGA2 (integrin subunit alpha 2)
- FLNB (filamin B)
- NRN1 (neuritin 1)
- RPS23 (ribosomal protein S23)
- ACTN4 (actinin alpha 4)
- RPS20 (ribosomal protein S20)
- DDX5 (DEAD-box helicase 5)
- CCNI (cyclin I)
- RIGI (RNA sensor RIG-I)
- MYO1E (myosin IE)
- NPR2 (natriuretic peptide receptor 2)
- CCND2 (cyclin D2)
- PTMA (prothymosin alpha)
- MTHFD1L (methylenetetrahydrofolate dehydrogenase (NADP+ dependent) 1 like)
- IRF1 (interferon regulatory factor 1)
- SERPINB5 (serpin family B member 5)
- PPP3CA (protein phosphatase 3 catalytic subunit alpha)
- IFRD1 (interferon related developmental regulator 1)
- RPS19 (ribosomal protein S19)
- OXSR1 (oxidative stress responsive kinase 1)
- B4GALNT3 (beta-1,4-N-acetyl-galactosaminyltransferase 3)
- WARS1 (tryptophanyl-tRNA synthetase 1)
- XAF1 (XIAP associated factor 1)
- RPL38 (ribosomal protein L38)
- CEMIP (cell migration inducing hyaluronidase 1)
- GNB1 (G protein subunit beta 1)
- MDM2 (MDM2 proto-oncogene)
- RPS8 (ribosomal protein S8)
- RACK1 (receptor for activated C kinase 1)
- STK17A (serine/threonine kinase 17a)
- RAP1B (RAP1B, member of RAS oncogene family)

Set: Perindopril (erbumine)_LoVo
Perindopril (erbumine) perturbation in LoVo cell line (Tahoe Therapeutics)
